# Cell-essential genes in PCI-15A

Organism: Homo sapiens
Source: BioGRID ORCS
Library: Human CRISPR Library v.1.1 (CRISPRn, knockout, Cas9)
Format: Pool, negative selection
Genes scored: 17995
Analysis: BAGEL
Hit criterion: Score.1 (Bayes Factor) > 0.0
Study: Behan FM (2019), PMID 30971826

Genes with a Scaled Bayesian Factor (BF) greater than 0 were identified as fitness genes (hits) for this cell line in this CRISPR screen. The modified BAGEL analysis computed gene-level BFs by the sgRNAs by averaging them instead of summing them. A 5% FDR threshold was used.

Hits (1579):
NDUFC2-KCTD14, VCY, POLR2K, RPL38, SAMM50, RGPD2, YBX1, FBXO5, ABCB7, ALDOA, DKC1, RPL6, RPL19, OGT, TUBB4B, HSPE1, BCAS2, NAT10, PELO, POLR3F, U2AF1, RPS19, PCBP2, RPS11, GINS2,
PSMA5, ESPL1, PAFAH1B1, CCNK, RTF2, TUBG1, DAD1, PHB2, COPB2, SRSF3, CCT6A, RRN3, YRDC, CTDP1, SF3B2, DHX36, EEF1A1, RPL27A, GTF2E2, INTS11, RPL3, RPL11, TSLIG1, DARS1, HNRNPL,
SMC4, DTL, RBM17, EIF4A1, CCT8, RBMX, NAA38, UXT, POLD1, CRNKL1, UBE2M, TOP2A, THOC2, SUPT16H, SS18L2, SRP54, SRP19, SOD1, SNRPG, SNRPF, SNRPE, SNRPD3, SNRPD1, SNRPB2, SNRPA1,
SNRNP200, SMU1, SF3B5, SF3B6, SF3A3, SF1, SEC61A1, SBDS, SARS1, RUVBL2, RSL24D1, RRM1, RPSA, RPS8, RPS7, RPS3, RPS28, RPS23, RPS21, RPS20, RPS18, RPS15, RPS12, RPL8, RPL7,
RPL37A, RPL36A, RPL34, RPL32, RPL30, RPL26, RPL21, RPL18A, RPL17, RPL15, RPL13, RPL12, RPA3, RGPD6, RCC1, RAN, RAD51, QARS1, PUF60, PSMD6, PSMD11, PSMB6, PSMB4, PSMB3, PSMA6,
PSMA3, PSMA2, PRPF38A, PRPF31, PRPF19, PRELID1, PPAN, POLR3B, POLR2L, POLR2B, POLR2A, PLK1, PLGLB2, PHB1, PFDN6, NUTF2, NUBP1, NPIPA5, NOP58, SNU13, NARS1, CIAO3, MFAP1, MED6, MAK16,
MAD2L1, LSM5, LSM3, LSM2, LCE1E, KIF11, ISCU, IARS1, HSPA9, HNRNPK, HMGCS1, H2BC15, H2BC7, GTPBP4, FAU, FAM86B1, ERH, EIF3B, EFTUD2, EEF2, DHDDS, DDX54, CSE1L, CPSF3, COPS5,
CNOT3, CDK1, CDC27, BIRC5, BCL2L2-PABPN1, BANF1, AURKB, ATP6V1B2, ATP6V1A, ATP6V0D1, ATP6V0C, ATP2A2, ARIH1, ALYREF, ABCE1, YARS1, XAB2, SKIC8, VPS25, UBL5, UBA52, POLR1F, WDR33, SF3B3, PKMYT1,
PCNA, UBE2I, DDX56, RPS15A, CKAP5, RFC5, NEDD8, GTF2A2, CCND1, GAPDH, RPL5, H2BC3, XRCC6, WDR77, PPP4C, RBM14, UBE2N, INCENP, WDR1, VIRMA, TRNT1, RBX1, RBBP4, CCNA2, RPS16,
NCBP1, TRAPPC8, NCBP2, GUK1, PSMB2, RPL23, NSF, GMPPB, LTO1, NRF1, VCP, POLR2F, RPL36, NCAPD2, HEATR1, NSA2, MAT2A, UPF2, RPL10A, EIF4A3, GINS4, DBR1, MCM3AP, GSPT1, GGPS1,
SNW1, GINS1, BUB3, ALG2, PSMD12, POLR3A, GPN2, SUPT5H, ANAPC10, UBTF, TTC27, TUBGCP2, CHMP6, SEC13, CDC16, AQR, GTF2B, SNRNP27, SRSF2, CDK9, IPO11, DIMT1, KANSL2, IGBP1, PPIL2,
EIF4E, RPA1, KIF23, MED4, GRB2, RRP9, RPL24, PSMD3, NIFK, TRMT112, SF3B4, RPS5, MARS1, THOC7, VPS28, CLP1, RPLP1, CDC7, SNUPN, PSMG4, MED20, KIN, KPNB1, RACK1, POLR2G,
DTYMK, RPLP2, MED14, LSM4, ACTR2, MCM5, DHX37, EIF3A, RANGAP1, XRCC5, POLR2D, ARL2, CARS1, CTCF, SPC24, UTP20, ACTR10, ORC6, RPA2, SPC25, CENPW, SNRPB, WDR75, ATP6V1E1, TBL3,
XRN2, PPP1R8, GTF2E1, ERCC3, RPL31, H2AC14, NAA50, LSM7, CENPM, MYC, CCT3, INTS4, DHX9, GNL3, GPN1, HYPK, RACGAP1, NOP16, LAS1L, WEE1, DDX39B, POLR2C, DYNC1I2, DDOST, NUF2,
AARS1, FARSB, POLR1B, POLR1E, CENPA, POLR2H, KARS1, SACM1L, TUBGCP4, WDR43, PSMB5, PRPF38B, MED31, EIF3F, COPB1, LYRM4, RPS27A, RPF2, CDC23, WDR46, NOP56, ERCC2, LONP1, TSR2, TCP1,
POP5, FCF1, RSL1D1, POLR3K, KIF4A, U2SURP, SART3, NCAPG, BRF2, RPP38, CDC20, UTP6, FNTB, EIF3D, ATR, SKIC2, EIF2B5, SRBD1, ADAR, DDX47, MDN1, CDT1, SIN3A, ALG1, CINP,
CPSF2, ATL2, RHEB, PTPN11, MIS12, TRAPPC3, PMPCB, UTP18, ALG1L1P, TUBGCP5, PSMC3, PTPN23, CDC5L, RBBP6, TARDBP, CLTC, SRSF7, CCNH, MCM2, CENPN, INTS2, RPL7A, SDAD1, WDHD1, KAT8,
BYSL, MZT1, RIOK1, TOP1, GOLGA6A, NIP7, TOPBP1, WDR3, CHEK1, H3C13, MCM7, POP1, RFC4, PRC1, POLR2E, TBC1D3F, NAA15, NVL, CHMP2A, EIF1, SNRNP25, PRELID3B, SSU72, EPRS1, NOP2,
PPP1R12A, SKIC3, RAD17, NUP50, RPL22, PRPF4, ALG11, TANGO6, NSL1, CMPK1, PRPF8, LUC7L3, HAUS6, XRN1, TOP3A, RRM2, DUT, NOL10, OTUD5, RPL13A, PDPK1, NUCLEOLIN, EXOSC9, RIOK2, PCID2,
PPIA, PSMA1, EIF3I, EIF2B2, UTP15, NAPA, TNPO3, HAUS4, INTS9, TBCD, ARFRP1, PRPF40A, TIMM13, RPS13, SNAPC3, PMF1, TONSL, PYROXD1, DNAAF10, PRMT1, PHF5A, ELOB, COPS8, RPP14, GRPEL1,
PSMA7, ZPR1, PGAM4, TICRR, POM121C, SRSF1, NXT1, SNF8, PSMC6, PRKRA, USP39, SDE2, UTP25, HAUS3, ARGLU1, RPAP1, SASS6, SFPQ, RPL27, PDCD11, NUP93, PRR13, RIC1, NUP88, PAM16,
RCL1, SLU7, IPO13, CDC123, COPS2, PFDN2, EIF3J, MCM6, NOC4L, COPZ1, DDX49, CDC37, CENPC, TSG101, MTREX, ANAPC1, POLD2, RFC3, NUP205, LARS1, PWP2, DDX20, CHERP, ECD, POLR3E,
EXOSC6, DHFR, TXN, PSMD13, UPF1, BUD23, LIN52, WTAP, MED17, EFL1, C19orf53, COPS6, CHCHD3, PSMB7, STRAP, PPP2R1A, RNMT, PNO1, CHAF1B, GPHRA, TERF1, ELL, RABGGTB, SPCS3, SNRPD2,
FARSA, RRS1, PAK1IP1, EIF2B4, DDX21, WDR82, IMP3, PSMD4, PSMD14, NUDT21, RPAP2, PRMT5, SF3A2, RAE1, RPL18, UROD, TXNL4A, RUVBL1, RPS9, RPL14, PSMD1, PPP1CB, POLR2I, POLR1C, DDX10,
DDB1, COPA, CCT2, SNAPC4, NEDD1, TPT1, GMNN, EIF2B3, CSNK1A1, URI1, TARS1, EXOSC2, HJURP, POLA2, HMGCR, CENPE, EEF1B2, KCMF1, SNRNP70, CUL3, ENY2, DDX18, AFG3L2, MRPL34, ANKLE2,
USP5, PRIM1, SYS1, GEMIN5, NAA20, CAPZB, VARS1, SSRP1, METTL14, MPHOSPH10, HTATSF1, USPL1, DNAJA3, HAPSTR1, FBXW11, CDK7, HAUS1, UBE2L3, PMPCA, RPN1, ATP6AP2, RBM19, RPL7L1, GEMIN4, UFD1,
CWC22, EXOSC3, POP4, TUBA1B, GNB1L, DYNC1H1, SUPT6H, ABT1, POLR3C, SAP30BP, OIP5, CHCHD4, RPS24, CCT7, PTPN20, TYMS, KANSL3, RPP21, SYMPK, RNGTT, EIF2S3, RNPS1, THOC3, PGD, OPA1,
NOL6, RPL23A, COPG1, NOP14, POLR1A, AAMP, CNOT7, NUP160, H2BC9, MED22, PSMA4, ANP32B, CEBPZ, SCFD1, ACTL6A, TFDP1, NRBP1, H2BC4, ETF1, SPOUT1, DCTN6, RBM22, WDR18, PRPF3, ZNG1C,
ATP6V1F, FKBP1A, RPL4, WBP11, DEFB4A, INTS15, EIF1AD, POLE2, SEC61G, SAP18, ISY1, CLNS1A, FDX2, NOL7, TTK, HNRNPC, RRP1, RBMXL1, BRF1, COX20, CRCP, ILF2, WDR12, EXOSC7, GPKOW,
PMF1-BGLAP, HSPD1, RPL28, PLK4, NELFCD, SEH1L, SNRNP35, GNL3L, INTS12, GARS1, RNF20, DONSON, HAUS7, BUD31, EWSR1, COPS4, EIF2S1, CDC73, NOL9, SMC1A, THOC1, ARPP19, WDR70, GEMIN8, COPE,
HINFP, UBAP1, LETM1, U2AF2, GTF2F2, FNTA, YJU2, LSM6, BRIX1, UTP11, GMPS, TPR, SPCS2, SNAPC2, H2AC16, DCTN5, WARS1, CDK11A, EIF2S2, EIF3G, ERVW-1, ZNHIT2, SMC5, RPLP0, BCLAF1,
ORC4, NUP153, MTOR, NUP155, POP7, TUBGCP3, SRP68, DCP2, ZBTB35, PES1, RPS14, NOB1, DEXI, CDIPT, KNL1, SNAPC1, ACTG1, BCCIP, SMC6, KIF20A, TFRC, FAM32A, DNAJC11, DNTTIP2, NLE1,
TOMM22, DCTN3, CEP192, PPP1R7, RMP64, RPL35, DSN1, TUBA1C, UBIAD1, STX18, EIF5A, ARCN1, NOPCHAP1, MED18, PDRG1, PSMB1, SF3A1, DHX8, SLC25A5, TAF1B, CHAF1A, PWP1, GTF2H2C, MASTL, NRDE2,
ARF4, MVK, POLR1H, MCM3, H3-4, NKAP, RAD1, GEMIN6, MAX, PPP1R10, INTS3, RAMAC, FUBP1, PLRG1, NELFB, NOM1, GBF1, SNAPC5, CDC45, OSGEP, SGO1, UTP23, TUBB, DMAP1, ELAC2,
CTTN, ANLN, NUDT4, LTV1, YAE1, ISY1-RAB43, MFN2, TIMELESS, POLD3, SMC3, RPF1, KRTAP5-6, UBA3, ATP6V1G1, RBM25, USP17L5, TRMT5, TUBGCP6, HGS, SLC35B1, MED30, PSMG3, RRP12, TMEM183A, PRAMEF6,
GPS1, MEPCE, RBBP8, ATRIP, UBA2, PISD, RPS2, GOSR2, H2AC17, TBL1XR1, DHFR2, ATP6V1D, HARS1, THOC5, WDR48, NHP2, PTMS, RPS6, RTEL1, ELOC, 729574, NOC2L, ATP6V1H, TRAPPC1, STN1,
PRPF18, TRIP13, METTL16, UBE2V1, CDK12, LIN9, RARS1, RFC2, EXOSC4, CLSPN, DHX16, GTF3C2, ILF3, PFN1, USP8, AP2S1, ZNF407, RAD51C, SENP6, RRP7A, INTS10, RPTOR, DDX5, AHCTF1, SPDL1,
CACTIN, NUDC, LLPH, FANCI, RABGGTA, TP53RK, CDCA8, NUP62, RAB10, EXOSC8, YKT6, ZCCHC9, TAF1A, SRP9, PPP1R2, PGGT1B, AMD1, CFAP20, CDC42, SETD1A, SMC2, UBA1, SKA1, SUDS3, BCL2L1,
H2AC15, RPE, WDR36, RTCB, RNF113A, XPO1, SUGP1, AP2M1, TUT1, CIAO2B, HNRNPM, INTS8, TRIAP1, RBM39, HCFC1, ANAPC5, SMNDC1, LSG1, RPL35A, POLE, POLA1, ELAVL1, CFL1, CRLS1, TMA7,
TMA16, SUPT4H1, XPOT, DHX15, PKM, CHMP4B, LCE1F, RNF168, TRAPPC5, PREB, TIMM44, HUS1, EIF6, RPN2, RMP24, ATP5MG, PERP, CENPL, WDR7, CENPT, MED28, SRSF10, TRAPPC2, H2BC13, NPAT,
PCBP1, TRAPPC11, DNAJC19, GEMIN7, GEMIN2, METAP2, SSB, THAP1, DNAJC17, RAC1, RBBP5, CCT5, RPL26L1, SMS, ORC3, RBM28, NMD3, TSR1, UTP4, ANAPC4, CDC6, HYOU1, BUB1B, PABPN1, SRP14,
FAR2, INTS1, BANP, NAA10, CFAP298, HAUS5, DDX59, PDCD7, CENPI, GTF3A, WDR5, GGTLC2, ZBTB11, ATP1A1, MCM4, DDX41, BTAF1, GPN3, SMG1, MED7, GTF3C4, IDH3A, TINF2, EXOSC5, KRTAP5-11,
IMMT, BMS1, TFIP11, LSM11, NOP10, MYH9, ISG20L2, RHOQ, FEN1, ATP6V0B, H3C14, ACIN1, NUP133, MMS22L, NUS1, CTDNEP1, PSMC2, DDX23, TXNL4B, NASP, THAP5, IFITM3, ZNF335, DDX51, INO80,
CTPS1, DYNLRB1, DPH3, NPLOC4, RPP30, IK, RAD21, ZNF511, ATXN10, NGDN, AKR1B15, SRPRB, TPX2, AK6, HCRTR2, PPIL1, RPP40, SEM1, RNPC3, SLC4A7, KRTAP9-4, USP1, MED27, PSMC4, DDX11,
GTF3C1, MED21, MT1E, WAC, MRPS10, RBM8A, ALG14, RINT1, IARS2, SUCLA2, NPM1, BOP1, PGK1, SRCAP, DCTN2, CCDC59, ABCF1, DIS3, AKIRIN2, PHAX, IFNL2, CLASRP, SOD2, NELFA, UBA6,
NOP9, CRCT1, NUBP2, COX17, SBNO1, BET1, SRRT, MTBP, MAD2L2, SLC39A7, EIF3C, CIAO1, RFK, PFDN1, RTF1, EXOSC1, GTF2H4, SDHC, TIMM10, HDAC3, INTS7, TRRAP, DPAGT1, POMP, CPSF6,
RAB6A, RPS19BP1, RFT1, DCTN4, CHD4, PSMD2, VPS52, AFG2A, NOLC1, TOMM40, DR1, WDR25, PRDM10, BUD13, PNISR, SLBP, SMG6, MED29, LGALS9, RRP15, KPNA4, FOCAD, DAP3, GTF2A1, ELP4,
NAA25, VMA22, MAGOH, ATP5F1A, CNTNAP3B, FIP1L1, MRPS21, LCE2A, USP37, SRPRA, VPS37A, FSAF1, RBM10, RPAP3, RABL2A, NFYB, RANBP1, ELP3, TLK2, NCAPH, TAF1C, METAP1, ARID4B, CCDC90B, CTNNBL1,
UBB, DPY30, TELO2, CCT4, EIF4E2, AIRIM, SLC2A1, SART1, DBF4, NDC1, KRTAP4-11, ANAPC11, AZI2, YWHAE, SNRPA, UBE2H, SF3B1, UBE2NL, DDX52, EBNA1BP2, ARMC7, ATP6AP1, POLR1D, CSTF3, MPRIP,
CPSF1, ESS2, AFG2B, SMG5, HSPA8, EIF5, UGP2, LCE1A, PPA1, BARD1, GPR61, RAB7A, ECT2, ATP6V1C1, NUP54, STIL, TTC1, SYF2, HSPA13, DDX46, PRPF6, GAK, ACTR6, NDUFAB1, SRFBP1,
H2BC21, RFWD3, NELFE, SKAP2, ADHFE1, GFER, ZNF492, INTS13, PDE6H, PIGH, CENPQ, PPFIA1, CABCOCO1, HMGB1, MMS19, TIAL1, MATR3, RAB1A, CMTR1, TACC3, CCNB1, CRIPTO, NUP107, DHX33, NOL12,
NAE1, RRP36, PPIE, GABPA, PPIL4, AURKA, FRG2C, CNOT1, SKA2, UBR5, EIF3H, ATP5PB, PSMC1, EIF3L, KRTAP21-1, MNAT1, ARPC4, DDX27, GTF3C5, VPS18, KRR1, ZNG1A, KRT86, GINS3, LEMD2,
SVBP, LCE2D, CKS2, CSNK2B, EIF3E, LCE2C, SHQ1, URB2, SPDYE1, GNL2, PRP4K, VPS16, TRAF2, TIMM9, CCNYL1, SRRM1, WNK1, SON, ALG13, UTP14A, CHMP7, SNRNP40, TRMT11, ETFRF1, INTS14,
LRRC37A3, SCD, NDC80, PGBD3, ATAD2, FANCD2, SNAP23, TBC1D31, MIS18BP1, POLR2M, CAB39, LIN54, HSPH1, SCGB1C1, PCYT1A, DAZL, TMEM230, CDIN1, EIF3CL, VPS26A, PIGY, EGR2, CAD, UPF3B, RTKN2,
BBS5, TEX10, COQ2, UBE2T, RPS29, PPP1R11, ZNF830, BNIP3, EXOC2, PTP4A1, GTF2H1, TUBG2, ELP6, RBMX2, H2BC11, FCGR1A, KRTAP5-1, TAF12, OSBP, KANSL1, H2BC12, H2BC8, AIFM1, ACTR3, SSX2,
ARL4A, VMA21, LARP1B, NUP43, AGAP6, SLC9B1, TMEM258, ARPC3, SRSF11, H2BC5, NUP214, RAB14, HIBCH, ZNF285, ARF1, MIX23, MED9, ANO1, ATP5PO, H2AC12, TAF10, DNM1L, KRT8, PIGC, CDCA3,
PAK1, PRPF39, MCM10, GTF2H3, PQBP1, RAP1B, BTF3, NBAS, MRPS5, DNMT1, DDX6, TGFBRAP1, TCOF1, NDUFB1, TDG, TIPIN, BLM, RMI1, IDI1, LCE3D, RPS10, COMMD3, BACC1, HAUS2, TRIM73,
H2AC6, YJU2B, NDUFB3, HUWE1, VCX2, AATF, YPEL5, CSTF1, OLA1, HEPN1, GPATCH1, GTF2F1, PFDN5, ORC1, GGTLC1, PARL, KDM2A, FAM25A, PIK3C3, MAEA, IMPDH2, DHX38, CSN1S1, SAMD9L, MPHOSPH8,
NUFIP1, MRPL36, NFS1, SLC25A33, ATP5PD, ASCC3, ATAD5, ARMCX6, MICOS10, TTF2, CTC1, ATP5MGL, NCAPG2, IFNW1, TPI1, MRPS14, VOPP1, XCL1, TMEM14B, MZT2A, ELOF1, CHMP3, LCN15, ATP23, LTF,
ATP5F1D, MT1B, REM1, DNAJC9, TRAM1L1, NSMCE4A, KRTAP5-10, ZCCHC14, USP12, DEFB114, SPICE1, PIK3R4, TVP23C, CDC25A, LAGE3, PA2G4, ZNF207, LCN1, HSF2, PPP6C, PPIAL4G, ARL14EPL, FAM185A, ORC5, ADAMTS3,
PNPT1, LCMT1, DUXA, NDUFB9, MRPL35, PSMD8, NCKAP5L, APOOL, PSMD7, BPTF, ZC3H18, TENT5D, MRGBP, H3C11, TAF6, GAR1, SLC25A3, RAB11A, VTI1B, VPS13D, USP36, MED26, GSK3B, RNF8, TTI2,
DENND10, DNAJC8, SSX4, TEX13B, RBM7, LARP7, STEEP1, DNAI7, ANKRD1, RAB5C, F9, HSPA5, ZMAT5, ANAPC2, MYBBP1A, POLQ, EIF5B, RBM12B, POTEI, EIF4G1, GOLT1B, TMEM68, KCTD9, KLF16, MED11,
IMP4, ST3GAL1, IFNA13, H2AJ, DENR, SNRPC, GABARAP, MIS18A, TAF2, ANP32A, RPL10, RFC1, CCDC179, KNTC1, CIT, DROSHA, HMGA1, FADD, CUL1, PGAM1, ULBP2, ANKRD36, CDCA2, PDCL2, TMEM184C,
PYURF, HSD17B4, DDA1, ITPK1

Cells: PCI-15A (Cancer Cell Line)
Setup: Timecourse, 14 Days
Phenotype: cell proliferation
